Organism: Homo sapiens
Source: Harmonizome dataset Tahoe Therapeutics Tahoe 100M Perturbation Atlas
Set type: drug perturbation
Association: gene-drug perturbation associations by differential expression of gene following drug perturbation
Measurement: gene expression by RNA-seq

Increased expression (100):
ERBB2, PBX1, INPP4B, TRPS1, ACACA, CATSPERB, NEDD4L, THSD4, ELOVL5, PTPRK, KAZN, NAALADL2, HMGCS1, LRBA, SHANK2, EHMT1, IGFBP5, BCAS1, TENM2, TRAPPC9, IMMP2L, TBL1XR1, SLC24A3, SRCIN1, LRP1B,
NCAM2, ALCAM, SHROOM3, LGALS12, TRIO, ITCH, MLPH, MYO5B, ARFGEF2, LPP, MED13L, PATJ, ANK3, SAMD12, DNAH14, NFIA, MSI2, WWOX, GSE1, KDM6A, CDK12, ERBB4, PRLR, AFF3, TTC6,
MACROD2, ACSL3, ANKRD36C, TBL1X, BCAS3, FNDC3B, UBR5, POLA1, EFNA5, ESR1, EXOC4, ENAH, LARGE1, IL1RAPL2, HS6ST3, AUTS2, NRCAM, DIP2C, PTK2, PMEPA1, MACF1, RERE, DYRK1A, IGF1R, HUWE1,
UNC13B, FGF13, TC2N, CTNNA1, DDX5, KIF16B, TCF12, SLC12A2, RIMS2, PUM1, PTPRG, DENND1A, STARD13, VPS13B, MYH9, OLA1, YAP1, CEP250, PLCB1, DUSP16, CTNND2, ARHGAP10, ARHGAP32, PACSIN2, ANKRD11

Decreased expression (100):
- RPL23 (ribosomal protein L23)
- RPL19 (ribosomal protein L19)
- GAPDH (glyceraldehyde-3-phosphate dehydrogenase)
- MT2A (metallothionein 2A)
- YWHAB (tyrosine 3-monooxygenase/tryptophan 5-monooxygenase activation protein beta)
- HSP90AA1 (heat shock protein 90 alpha family class A member 1)
- PABPC1 (poly(A) binding protein cytoplasmic 1)
- RPS3 (ribosomal protein S3)
- CALM1 (calmodulin 1)
- ZMYND8 (zinc finger MYND-type containing 8)
- FTH1 (ferritin heavy chain 1)
- ACTG1 (actin gamma 1)
- PTMA (prothymosin alpha)
- RPL35A (ribosomal protein L35a)
- SERPINA3 (serpin family A member 3)
- ANKRD12 (ankyrin repeat domain 12)
- NDRG1 (N-myc downstream regulated 1)
- TPT1 (tumor protein, translationally-controlled 1)
- TMSB10 (thymosin beta 10)
- RPS6 (ribosomal protein S6)
- RPL12 (ribosomal protein L12)
- SLC38A1 (solute carrier family 38 member 1)
- ASPH (aspartate beta-hydroxylase)
- CCNI (cyclin I)
- FBXL20 (F-box and leucine rich repeat protein 20)
- UGCG (UDP-glucose ceramide glucosyltransferase)
- WSB1 (WD repeat and SOCS box containing 1)
- PRRC2C (proline rich coiled-coil 2C)
- B2M (beta-2-microglobulin)
- RPL35 (ribosomal protein L35)
- MCL1 (MCL1 apoptosis regulator, BCL2 family member)
- RPS8 (ribosomal protein S8)
- RPL7A (ribosomal protein L7a)
- LDHA (lactate dehydrogenase A)
- RPLP1 (ribosomal protein lateral stalk subunit P1)
- GPRC5A (G protein-coupled receptor class C group 5 member A)
- TOP2A (DNA topoisomerase II alpha)
- NUCKS1 (nuclear casein kinase and cyclin dependent kinase substrate 1)
- ZNF292 (zinc finger protein 292)
- SMC4 (structural maintenance of chromosomes 4)
- PFDN4 (prefoldin subunit 4)
- KTN1 (kinectin 1)
- MYL12B (myosin light chain 12B)
- ITGA3 (integrin subunit alpha 3)
- ATP1B1 (ATPase Na+/K+ transporting subunit beta 1)
- GNAS (GNAS complex locus)
- RAB22A (RAB22A, member RAS oncogene family)
- FTL (ferritin light chain)
- RPS19 (ribosomal protein S19)
- RPL37A (ribosomal protein L37a)
- S100A9 (S100 calcium binding protein A9)
- PGK1 (phosphoglycerate kinase 1)
- RPL8 (ribosomal protein L8)
- ARL6IP1 (ARL6 interacting reticulophagy regulator 1)
- HSP90AB1 (heat shock protein 90 alpha family class B member 1)
- P4HA1 (prolyl 4-hydroxylase subunit alpha 1)
- RPS12 (ribosomal protein S12)
- TSC22D2 (TSC22 domain family member 2)
- HSP90B1 (heat shock protein 90 beta family member 1)
- EGFR (epidermal growth factor receptor)
- HSPD1 (heat shock protein family D (Hsp60) member 1)
- RPLP0 (ribosomal protein lateral stalk subunit P0)
- EIF1 (eukaryotic translation initiation factor 1)
- RPL9 (ribosomal protein L9)
- TMEM165 (transmembrane protein 165)
- TUBA1B (tubulin alpha 1b)
- RAB6A (RAB6A, member RAS oncogene family)
- ANXA2 (annexin A2)
- RAB7A (RAB7A, member RAS oncogene family)
- LOC112694756 (uncharaterized LOC112694756)
- RPL17-C18orf32 (RPL17-C18orf32 readthrough)
- PSMB3 (proteasome 20S subunit beta 3)
- S100A14 (S100 calcium binding protein A14)
- ENO1 (enolase 1)
- PRR11 (proline rich 11)
- CDH15 (cadherin 15)
- RPS6KA3 (ribosomal protein S6 kinase A3)
- RPL26 (ribosomal protein L26)
- SERF2 (small EDRK-rich factor 2)
- RPL11 (ribosomal protein L11)
- PKM (pyruvate kinase M1/2)
- RPS29 (ribosomal protein S29)
- IFI6 (interferon alpha inducible protein 6)
- NAMPT (nicotinamide phosphoribosyltransferase)
- RPL36 (ribosomal protein L36)
- RPS27 (ribosomal protein S27)
- HLA-B (major histocompatibility complex, class I, B)
- PPDPF (pancreatic progenitor cell differentiation and proliferation factor)
- CBX3 (chromobox 3)
- WASF2 (WASP family member 2)
- PNISR (PNN interacting serine and arginine rich protein)
- RPL31 (ribosomal protein L31)
- S100A8 (S100 calcium binding protein A8)
- RPS16 (ribosomal protein S16)
- POTEF (POTE ankyrin domain family member F)
- DSTN (destrin, actin depolymerizing factor)
- TAX1BP1 (Tax1 binding protein 1)
- RTN4 (reticulon 4)
- S100A6 (S100 calcium binding protein A6)
- NUFIP2 (nuclear FMR1 interacting protein 2)

Gene list: Doxycycline (monohydrate)_BT-474
Doxycycline (monohydrate) perturbation in BT-474 cell line (Tahoe Therapeutics)
